Set: AIRE
Species: Homo sapiens
Database: Harmonizome dataset CM4AI KOLF21J CRISPRi Gene Perturbation Atlas
Description: autoimmune regulator. This gene encodes a transcriptional regulator that forms nuclear bodies and interacts with the transcriptional coactivator CREB binding protein. The encoded protein plays an important role in immunity by regulating the expression of autoantigens and negative selection of autoreactive T-cells in the thymus. Mutations in this gene cause the rare autosomal-recessive systemic autoimmune disease termed autoimmune polyendocrinopathy with candidiasis and ectodermal dystrophy (APECED). [provided by RefSeq, Jun 2012] (NCBI Entrez Gene Database, 326)
Set type: gene perturbation
Association: gene-gene perturbation associations by differential expression of gene A following perturbation of gene B
Measurement: gene expression by RNA-seq

Increased expression (191):
CCDC152, KCNV1, EPHA10, SLC25A45, DUSP8, ADTRP, MAMLD1, ABTB1, HNF1A, IL16, MAPK8IP2, NTRK1, NR1I3, PCDHGA11, CLUL1, LRRC8C-DT, DRC7, GREP1, DNAAF8, OXT, OR6C70, SPINK14, MYBPHL, NDRG1, ABI3BP,
MUC5B, ZNF99, RAB44, DAO, CLIP4, OLAH, LIX1, DNAJC5B, TNRC6B, NCF1, FFAR4, CCL3, PLCH2, ASB10, VSTM2A, GMFG, OSR2, LCN12, TXNDC2, AZGP1, GNRH2, PKP1, RAX, AKR1C2, TMEM176B,
SLC26A1, CLDN2, ZNF575, SRGN, DNAAF1, ACKR5, ZNF229, ALX4, GPR33, SLC7A13, DEFB108B, SEPTIN14, NECTIN4, STING1, SPATA31H1, CALHM5, CCDC190, H1-8, IHO1, LOC124904411, C9orf43, C20orf202, SLC45A2, KLRF1, CREB3L3,
MYOT, SPDYC, CELA2A, SBSN, STARD6, FGFBP1, ARMC12, CNGA4, MS4A3, XKR3, SRPK3, BDKRB1, IFIT1B, SLC2A5, CIMAP1D, CFB, MEFV, CPA2, SLC6A12, SMIM23, CLRN2, KLHL6, CSTA, OR56A4, RNF112,
ZNF132, BPIFB1, TFAP2A, PCDHGB4, CALML6, ACSM4, ABHD1, C9orf50, ALDH3B1, ENTPD3, OR52K1, GCNT3, ETV3L, KCNA7, PLA2G2F, POU4F3, RASA4, PHGR1, MYADML2, SLC38A3, OR4D5, CTSF, FBXL22, PLA1A, THBD,
PPP1R14D, VWA1, TAT, PLGLB2, STK31, GPRC5D, RP1, LANCL3, CHRDL2, ASCL1, ICAM2, R3HDML, ZAP70, TCEAL4, EBI3, BOLA2, STAP1, CSNK2A3, TAS2R10, GNRHR, MAS1, CD22, IL10RA, XCR1, ASAH2,
ZPLD1, APOL6, MSANTD1, CLPSL1, IFITM10, SETSIP, H4C4, ZNF580, MARK3, OLFM2, TSPYL1, COPA, GPR143, CCDC74A, PKMYT1, NFATC2IP, DACH2, LRRC47, TEX10, LIAS, LCT, INSYN2B, LCN15, GNA14, RBMX,
SLC2A10, MRPL30, EPHX4, BLMH, MORN2, ZFP1, EMP2, DCP1B, SPP1, TAFA2, KIF5A, IARS2, YIPF2, PRR36, RHCE, SMARCE1

Decreased expression (73):
SLC22A31, ZNF223, SYPL2, CYP2F1, CLP1, NOP16, RPRM, PLXDC1, KCNK17, KIF19, ZNF668, BTBD18, BOLA2B, SHISA6, OCIAD1, GSKIP, EFCAB9, ARMCX5-GPRASP2, LMNTD2, AMN, CX3CL1, ICAM5, C2orf72, TAFA1, EIF4E1B,
TTLL2, SMKR1, GREM2, HMGCLL1, AKAP14, XKRX, CD48, GGACT, SACK1A, TRPM2, PTPN7, SLA2, SECISBP2, SEC14L4, HGF, ETNPPL, ANXA9, UQCC5, NOC3L, DCUN1D1, COMT, MT2A, KLHL8, TCTA, SPDYE12,
PRR14, SF1, NEXN, DYNLL2, LYG2, MAP2K2, POU5F1B, SOX21, PRX, FXYD7, VWA5B1, POMK, MYLK4, DUSP9, C2CD4D, VIPR1, SENP7, TMEM276, WDR82, MTNR1A, ZNF605, PLLP, SLC5A11
